Organism: Homo sapiens
Source: Enrichr library Gene Perturbations from GEO
Set type: genes differentially expressed after knockdown, knockout, mutation or overexpression of the named gene
Resource: http://www.ncbi.nlm.nih.gov/geo/

Up-regulated or higher (344):
AASS, ACTN1, ACYP1, AEN, AHSA1, AJUBA, ALDH8A1, ANKRD1, ANKRD36B, AP1G2, APOE, APTX, AQP3, ARHGEF39, ATG14, BDNF, BRAT1, BRMS1L, BST2, BTN3A3, C14orf119, C14ORF181, C1orf216, CADM1, CARD6,
CASP1, CCDC183, CCDC86, CCDC9B, CCN2, CDH1, CELF2, CENPU, CGRRF1, CHD8, CIBAR1, CLGN, CMPK2, CNIH1, COCH, COQ6, CSRNP1, CST6, CTAGE1, CXCL8, CYP1B1, CYP24A1, DCP1B, DDX60, DGCR8,
DHRS4, DKFZP586B0319, DLST, DNAAF2, DNAJA1, DNAJC17, DPH7, DTL, DUSP5P1, DUSP6, DUXAP10, EDNRB, EFNA1, EIF1AD, EIF2S1, EIF3B, EMC3-AS1, EMC9, EME2, ENPP4, EPM2AIP1, ERH, ERP27, ETS1, EVA1A,
EXOC3-AS1, F3, FADS1, FAM106A, FAM161B, FBXO33, FCF1, FCGRT, FEN1, FERMT2, FOSL1, FRMD6, FUBP3, GABPB1-AS1, GABPB1-IT1, GBP1, GCH1, GDA, GLRX, GNPDA2, GNPNAT1, GOLGA8B, GPATCH2L, GPC4, GPNMB,
GPR137C, GSDME, H1-2, H2AC11, H2AC19, H2AC6, H2AC8, H2BC10, H2BC12, H2BC12L, H2BC21, H2BC4, H2BC5, H2BC6, H2BC7, H2BC8, H2BC9, H3C10, HAUS2, HAUS7, HCP5, HECTD1, HEG1, HINT2, HLA-B,
HLA-C, HLA-F, HNMT, HOXA10, HOXC6, HSPA2, ID1, IDI2-AS1, IFI16, IFI27, IFI44, IFI44L, IFI6, IFIT1, IFIT3, IFIT5, IFITM1, IFITM2, IFITM3, IL17RB, ILF3-DT, INAFM2, IRF9, ISG15, IVNS1ABP,
KANK4, KIF7, KLHL22, KRT17, LARP6, LIMCH1, LIN52, LINC00537, LINC00597, LINC00648, LINC01116, LOC100129406, LOC100129907, LOC100131015, LOC100131541, LOC100134445, LOC100272216, LOC100287515, LOC100288092, LOC100506076, LOC100506090, LOC100506589, LOC100506902, LOC100506979, LOC100507025,
LOC100507455, LOC100510093, LOC100510542, LOC114224, LOC145474, LOC286272, LOC727820, LOC728061, LOC729810, LOC729970, LOXL4, LRP10, LTBP2, LZTR1, MAD1L1, MCM10, MED6, MGC12488, MIR181A2HG, MIR22HG, MRPL52, MRPS2, MT-ND6, MTHFD1, MX2,
NAA35, NCR3LG1, NDUFAF1, NECTIN3, NEDD8, NEMF, NFKBIA, NLRC5, NOSIP, NR2F1, NTNG1, NUAK1, NUMB, OAS1, OAS2, OPN3, ORC6, PABPN1, PALS1, PALS2, PARP12, PARP2, PCDH7, PCNX1, PFKFB3,
PGGHG, PGM5-AS1, PHC1, PHF14, PLEK2, PLXNA2, PMEPA1, PNP, PNPT1, PODXL, POLE2, POLR1F, PPARG, PRKXP1, PRMT5, PRMT6, PRPF39, PRPF4, PRR15, PRSS23, PSAT1, PSMB5, PSMB7, PSME1, PSORS1C2,
PTGS2, RASGRP1, RBM23, RBM25, RERG, RFLNB, RFX7, RGP1, RIGI, RIOX1, RPUSD2, RRP15, RSAD2, RSPH10B2, RTP4, SAG, SAMD9, SAMHD1, SATB1, SAV1, SCAMP1-AS1, SCAND1, SCARNA15, SCFD1, SEL1L,
SIGLEC6, SLAIN1, SLC2A6, SLC36A4, SLC6A13, SLC7A7, SLCO1A2, SLIRP, SNRPA1, SNTB1, SNX6, SNX7, SOCS4, SP110, SP8, SPHK1, SPOCK1, SPTLC2, SRP54, ST20-AS1, STAT1, STK31, STRN3, SUN3, SUPT16H,
SURF6, SYNJ2BP, TAP1, TDRD7, TGFB1I1, THAP10, THAP7, THBS1, TIMM9, TIPIN, TMEM158, TMEM170B, TMEM200A, TMEM98, TNFSF10, TOPORS, TOX4, TRA2A, TRIM22, TRIM52, TSPYL4, TSTD2, TUSC1, UBAP2, UGCG,
UGT8, UHRF1, USP18, VCP, WDHD1, WLS, XAF1, YLPM1, ZBTB1, ZBTB26, ZFAND6, ZFP37, ZNF12, ZNF189, ZNF367, ZNF410, ZNF629, ZNF883, ZNRD2

Down-regulated or lower (256):
PHF2P1, SNRPA, TIPE1, SERPINB2, LOC100506676, LOC158960, GPR37, WWC3, SH3BGRL3, HMGN2P46, MATN2, TPD52, AFAP1, PROM2, PRKCH, LOC389831, EPB41L4A-AS1, NANOS1, NUDT15, SLC22A4, UPK1B, KRT23, MFSD1, GOLT1A, HCAR3,
PCBD1, PTPRM, MPHOSPH9, PLAUR, ANXA6, BEAN1, CSTA, PDCL3P4, SGCE, MXI1, PIMREG, PSG6, ABCG1, CCNA2, TMTC2, ANO1, ENTREP2, IGFL2, SPP1, DNMT3B, SGMS1, PC, KRT13, JCAD, DANCR,
CYRIA, TRIM6, PPP2R3A, LEMD1, TPD52L1, CFLAR, THNSL1, APOBEC3B, LOC339260, VTCN1, SMIM5, CHCHD7, PARP4, MVP, XAGE2, MIEN1, DCTN6, PIP5K1B, CSF2RA, GLIS2, CRYZ, VAMP3, ATP6V1B2, PDLIM1, NAGK,
ACOX3, HLA-DRB3, ALMS1-IT1, EPHX2, INHBA, BNIP3L, GYG1, NIF3L1, CD99, FDXR, LYPD3, STYK1, LCN2, ATP5MC2P1, PLEKHG1, TMEM185AP1, STEAP1, ITGA6, ELF5, EGR2, ARHGEF3, NCF2, MAP3K8, TTC29, BBOX1-AS1,
HPGD, REEP4, POC5, RHOBTB1, TRIQK, SMIM19, BIK, IL18, GRHL1, NUPR1, ATP11C, SGPP2, C2orf76, CSF2RB, RUMY4, MBNL3, CENPE, SPRR3, SKA1, LOC100506995, MBOAT1, CLU, COXFA4L3, ANXA4, STK17B,
MAN2A1, TUSC3, KRT6A, KLK6, ARHGAP19, GSR, RABL3, PDIA5, VPS37A, LOC100507039, FGD6, PSG5, SCARA3, VCF1, DDAH2, CTH, MUC16, ZNF750, UBXN8, ENTPD4, SVIL, LOC646470, TBCB, CTSB, ZNF185,
VWA5A, SLPI, LOC154761, CRNDE, LOC374443, BIRC3, TALDO1, GTF2E2, GABARAPL1, RALB, NEBL, FAM114A1, ABRAXAS1, NDRG1, IL15, LOC100510649, SLC39A11, MAOA, SLC45A4, PLPP2, UTS2, NEU1, SLC41A3, APCDD1, SH3RF2,
KLK7, IMPA2, TUBA1A, RNF170, TNNT1, TMCC3, KIF13B, PLAG1, S100A9, BLNK, RDM1, PFN2, PBK, ZNF25, GGH, ABAT, OR7E14P, CAPG, CPPED1, BACC1, SH2D4A, CDA, PXDNL, BACE2, CCNYL1,
APOLD1, MCTP2, PAFAH2, JAG1, PSG9, SLC16A4, DOCK8, VSIG10L, TSPO, CAT, DUSP13B, GPR87, CST7, CDKN1B, TSPAN1, FAM171A1, GSTM4, ABRACL, EPN3, PLGRKT, SCEL, SIAH2, CYP2S1, CCNG2, KCTD9,
RAB13, MPP7, TFPI2, PIP4P2, PSG2, APOBEC3G, SLC25A43, ERMP1, DPYSL2, PCAT6, ASL, ZNF618, ATP6V1A, IL32, SNX10, ASAH1, GDPD3, KLK5, TIMP2, SENP7, DLEU2, S100A14, LAMC2, TMEM187, NIPSNAP3A,
STN1, LYPD6B, SESTD1, ADI1, CDK7, NDRG3

Gene set: CDH1 OE human GSE32540 sample 2921
Study: GSE32540
